Organism: Homo sapiens
Source: Enrichr library Drug Perturbations from GEO 2014
Set type: genes differentially expressed after treatment with a drug or compound
Resource: http://www.ncbi.nlm.nih.gov/geo/

Up-regulated or higher (53):
- ACOX2 (acyl-CoA oxidase 2)
- ACSM1 (acyl-CoA synthetase medium chain family member 1)
- ACSM2A (acyl-CoA synthetase medium chain family member 2A)
- ALB (albumin)
- ALDH1A1 (aldehyde dehydrogenase 1 family member A1)
- ALDOB (aldolase, fructose-bisphosphate B)
- APOA2 (apolipoprotein A2)
- ASS1 (argininosuccinate synthase 1)
- BOLA-N
- C3 (complement C3)
- CD36 (CD36 molecule (CD36 blood group))
- CD5L (CD5 molecule like)
- ELOVL5 (ELOVL fatty acid elongase 5)
- FABP1 (fatty acid binding protein 1)
- FGF1 (fibroblast growth factor 1)
- FH (fumarate hydratase)
- FMO1 (flavin containing dimethylaniline monoxygenase 1)
- GLUD1 (glutamate dehydrogenase 1)
- GSTA2 (glutathione S-transferase alpha 2)
- GSTA4 (glutathione S-transferase alpha 4)
- HSD17B11 (hydroxysteroid 17-beta dehydrogenase 11)
- IHQ
- LEAP2 (liver enriched antimicrobial peptide 2)
- LECT2 (leukocyte cell derived chemotaxin 2)
- LGI4 (leucine rich repeat LGI family member 4)
- LGMN (legumain)
- LOC100335345
- LOC100335550
- LOC100847215
- LOC508455
- LOC511498
- MAOB (monoamine oxidase B)
- MAPK6 (mitogen-activated protein kinase 6)
- MGC137211
- MGC157266
- MIA2 (MIA SH3 domain ER export factor 2)
- MTSS1 (MTSS I-BAR domain containing 1)
- PCBD1 (pterin-4 alpha-carbinolamine dehydratase 1)
- PCK1 (phosphoenolpyruvate carboxykinase 1)
- RGN (regucalcin)
- RPL26 (ribosomal protein L26)
- RPL27 (ribosomal protein L27)
- RPL31 (ribosomal protein L31)
- RPL35A (ribosomal protein L35a)
- RPL38 (ribosomal protein L38)
- RPL39 (ribosomal protein L39)
- RPS29 (ribosomal protein S29)
- SERPINA10 (serpin family A member 10)
- SLC25A20 (solute carrier family 25 member 20)
- TTR (transthyretin)
- UGT1A6 (UDP glucuronosyltransferase family 1 member A6)
- VMA22 (vacuolar ATPase assembly factor VMA22)
- XIST (X inactive specific transcript)

Down-regulated or lower (136):
A1BG, ACAA1, ACADM, ACTB, ADH6, AHCY, AHSG, AKR1C4, ALB, AMBP, ANGPT2, AOC3, AOX1, APCS, APOC4, APOH, ATOX1, AZGP1, B2M, BHMT, C1S, C3, C4A, C5, C6,
C8A, C8G, CAT, CD46, CDK5R1, CFB, CFH, CGN1, CL43, CLU, CP, CRA, CRP, CTSD, CXCL1, CYP1A2, CYP2C19, CYP2D14, CYP4V2, DDT, DMGDH, DPYS, ECHS1, EEF1A1, EEF1B2,
EEF1D, EEF1G, ETNK2, F10, FGG, FGL1, GATM, GPC3, GPD1, GSTA2, GSTK1, HAVCR1, HNRNPF, HP, HPX, HSP90B1, HSPA5, IFI27, IFITM3, IGFBP4, INSIG1, ISG15, ITGB1, ITIH1, ITIH2,
ITIH3, ITIH4, KNG1, LBP, LOC100847762, LOC100847940, LOC511240, LOC525415, LOC540627, LOC782061, LOC785762, LOC790811, MANF, MAT1A, MST1, MT1A, MT1E, MTARC2, NDUFS4, ORM1, P4HB, PAH, PCTP, PDIA4, PHYH,
PON1, PROS1, PSMG4, RACK1, RBP4, RPL13A, RPL3, RPL4, RPL7A, RPL9, RPS12, RPS24, RPS3A, RPSA, S100A2, SAA4, SCP2, SDHD, SELENOP, SERPINA1, SERPINA11, SERPINA3-1, SERPINA3-7, SERPIND1, SERPINF2,
SERPING1, SLCO1B3, SPP2, SULT2A1, THRC, TMED10, TPT1, UBC, UGP2, VKORC1, XDH

Set: estradiol bos taurus gpl2112 gse45857 chdir
Study: GSE45857
